Gene set: LJP006 MCF7 24H-GSK-1904529A-10
Species: Homo sapiens
Database: Enrichr library LINCS L1000 Chem Pert
Set type: genes differentially expressed after treatment with a drug or compound
Resource: https://clue.io/

Up-regulated or higher (46):
AMIGO2, BTG1, CEMIP, CHI3L1, CHN1, CTSF, DHRS2, DKK3, EPS8, ERBB3, ETHE1, FOXO4, GOLGA8A, GOLGA8B, GRB7, GSDMB, H2AC25, H2AC6, HBP1, HSPA6, IFITM1, IRS2, KCNMA1, KDM3A, KLHL24,
LGALS3, LPAR6, MAST4, MT1F, MT1M, MT1X, MX2, NCK1, NUPR1, OPTN, PAN2, PIK3IP1, QPRT, RFX5, RSL24D1, SAMD4A, SELENOP, SERPINF1, SLC12A2, SNHG32, TMT1A

Down-regulated or lower (40):
- AK4 (adenylate kinase 4)
- ALDH3A2 (aldehyde dehydrogenase 3 family member A2)
- CDC42 (cell division cycle 42)
- CDC6 (cell division cycle 6)
- CKAP4 (cytoskeleton associated protein 4)
- COTL1 (coactosin like F-actin binding protein 1)
- CYP2B7P (cytochrome P450 family 2 subfamily B member 7, pseudogene)
- CYP4B1 (cytochrome P450 family 4 subfamily B member 1)
- DCLK1 (doublecortin like kinase 1)
- DICER1 (dicer 1, ribonuclease III)
- EFEMP1 (EGF-like fibulin extracellular matrix protein 1)
- FABP5 (fatty acid binding protein 5)
- FGFR3 (fibroblast growth factor receptor 3)
- FKBP14 (FKBP prolyl isomerase 14)
- G0S2 (G0/G1 switch 2)
- GAL (galanin and GMAP prepropeptide)
- GOLM1 (golgi membrane protein 1)
- IMPA2 (inositol monophosphatase 2)
- KLF4 (KLF transcription factor 4)
- KRT10 (keratin 10)
- LAPTM4B (lysosomal protein transmembrane 4 beta)
- LPL (lipoprotein lipase)
- LTF (lactotransferrin)
- MALL (mal, T cell differentiation protein like)
- MICALL1 (MICAL like 1)
- MTCL1 (microtubule crosslinking factor 1)
- MTERF3 (mitochondrial transcription termination factor 3)
- NAA15 (N-alpha-acetyltransferase 15, NatA auxiliary subunit)
- ODC1 (ornithine decarboxylase 1)
- P4HA2 (prolyl 4-hydroxylase subunit alpha 2)
- PFN2 (profilin 2)
- PGC (progastricsin)
- PHGDH (phosphoglycerate dehydrogenase)
- PKN2 (protein kinase N2)
- POLE2 (DNA polymerase epsilon 2, accessory subunit)
- PRKAR2B (protein kinase cAMP-dependent type II regulatory subunit beta)
- SEL1L3 (SEL1L family member 3)
- SFN (stratifin)
- SORBS2 (sorbin and SH3 domain containing 2)
- USP7 (ubiquitin specific peptidase 7)
